# Nopchap1 Paqosome Cofactor Helps GSE161155 1

Organism: Homo sapiens
Source: Enrichr library RNAseq Automatic GEO Signatures Human
Set type: genes differentially expressed between conditions of a GEO RNA-seq study

Up-regulated or higher (250):
A1CF, AARD, ABC14-864958H18.2, ABCE1, AC009299.4, AC069282.6, ACTR8, ADAMTS1, ADPRM, AGAP12P, AL022067.1, AL354828.1, ANKRD1, ANXA1, AP3M1, AR, ARFIP1, ARL8B, ARMCX5, ASAH2B, ATAD1, ATL2, ATP2B4, ATP6V1C1, BACE2,
BAG2, BCAS1, BCAS2P2, BMI1, BPNT2, C18ORF21, CAB39, CACUL1, CCDC152, CCDC170, CCDC47, CCNA2, CCND1, CDC14A, CDK12, CDKL3, CDO1, CDRT4, CEP164P1, CEP20, CFAP263, CHM, CLU, CNOT10, CNOT7,
COMMD2, CPA4, CRK, CRX, CSE1L, CSNK2A3, CT45A10, CT45A5, CT45A6, CTD-2124B8.2, CTNS, CTXND1, CXorf38, DAB2, DDX20, DDX21, DDX52, DERL2, DIS3, DNAAF4, DNAJB9, DNTTIP2, DOC2B, DYNC1LI1, E2F6,
ECD, ELMOD2, EMP3, ENTPD1, ERVFRD-3, EVI2B, EXOSC9, FAM204A, FBXO28, FHAD1, FKBP14, GADD45B, GCKR, GNL2, GNPDA2, GPAM, GPHRA, GPR75, GUSBP3, HGSNAT, HLA-DPB1, ID1, ID2, IFRD1, IL13RA1,
IMPACT, ING3, KCNN2, KCNV2, KIN, KIRREL3, KLF3, KPNA4, KRT222, LGALS3BP, LLPH, LRP1B, LTV1, MAF, MAGEA2B, MAGEC2, MAK16, MAP2K4, MAPK10, MAPK6, MGST1, MRM3, MTERF1, MTND2P28, MYH15,
NAA15, NAA35, NDRG1, NDUFAF4, NOC3L, NOL11, NPIPB6, NUB1, NUTM2E, NXPH3, OAS3, ORMDL1, PCDH7, PCGF6, PDCD6IP, PDSS1, PDZK1, PLIN2, PNO1, POLR3F, PPIHP1, PRPF18, PRPH2, PRTG, PSMD1,
PTEN, PTER, PUS3, PUS7, RAB18, RAB3GAP1, RAD18, RBM28, RDH10, RGS5, RHOQP1, RIOK1, RIOK3, RNF6, RP11-108K14.8, RP11-274B21.3, RP11-290L1.4, RP11-305M3.2, RP11-321N4.5, RP11-326A19.5, RP11-402K9.1, RP11-430L17.1, RP11-475E11.2, RP11-507K13.6, RP11-598P20.3,
RP11-613M10.8, RP11-80H18.3, RP3-461F17.3, RP4-800G7.3, RPL23AP7, RRN3, RRP15, RUMY4, SAGE1, SCO1, SDCBP2, SEC14L1P1, SEL1L, SGPP2, SIRT1, SLC1A3, SLC25A32, SLC2A3, SMN1, SNAI2, SNRK, SPTY2D1, SRXN1, STAR, STOM,
TAF4B, TBC1D3K, TEFM, TES, TEX14, THPO, THUMPD1, TIE1, TMEM209, TMEM33, TMEM43, TMEM87A, TNMD, TNPO1, TRIB1, TRIM24, TRMT10C, TRPC5, TVP23B, UBE2G1, UBLCP1, UBXN8, UQCC4, UTP15, UTP18,
UTP20, UTP25, VIM, VTI1A, WASL, WDR38, WDR43, ZBTB11, ZC3H8, ZC3HAV1L, ZCCHC12, ZFAND5, ZIC5, ZMPSTE24, ZNF256, ZNF30, ZNF658B, ZNF726, ZNF765, ZNF799, ZNF816, ZNF816-ZNF321P, ZNF85, ZNF91, ZNG1C

Down-regulated or lower (250):
ABCA1, ABCC6P2, ABRACL, ABTB3, AC007318.5, AC008074.1, AC092835.2, AC245100.1, ACSS1, ADGRL3, AFF3, AIF1L, ALG1L1P, ALS2CL, ANGPT1, APLN, AQP7, ARFGEF3, ARHGAP19-SLIT1, ARL5C, ART5, ATP2B3, B3GALT1, C1orf115, C22orf46P,
CA2, CA8, CACNA2D3, CADPS2, CALCB, CAPN1, CCNG2, CD9, CDH3, CH507-9B2.1, CIB2, CLDN1, CLVS2, COBL, COL2A1, COL4A3, CR2, CREG2, CRYM, CSRP2, CYFIP2, DACT1, DBNDD1, DBNDD2, DDR1,
DDR2, DNAJC6, DPYSL5, DTX3L, DUSP10, E2F2, EFNA1, ELOVL7, EMC9, ENO2, ENTREP1, EPAS1, ERBB4, ESRP2, ETNPPL, EVA1C, EYA2, F11R, FABP6, FAHD2A, FAM120C, FAT3, FBN1, FHOD3, FLRT3,
FLT1, FOXA1, FOXO4, FRY, FXYD6, GABBR2, GAD1, GATA3, GFRA1, GLDC, GLRX, GLYR1, GNG4, GNMT, GPC5, GPR161, HCN3, HDAC5, HID1, HMGA1, HRK, HS6ST3, HSPG2, IGFBP2, ILDR2,
ILK, IQGAP3, IRX6, ITM2C, ITPR3, KAZALD1, KCNK1, KHK, KIAA0040, KIF1A, KIT, KLF14, LAMA3, LAMTOR4, LDAH, LGI2, LHX8, LMOD1, LONRF2, LPCAT4, MAGEA2, MAP7, MAPK3, MARCHF9, MARVELD1,
MAST1, MEOX1, MFAP2, MGAT4A, MIR1915HG, MNS1, MOV10, MTCL2, MUS81, MYB, MYEF2, MYO5B, NCR3LG1, NDUFA7, NEFL, NEIL1, NPNT, NPTX1, NRG2, NT5DC2, NUP210, NUP62CL, NXPH4, NYNRIN, OR7E14P,
PAQR8, PCK2, PDE10A, PDK4, PHGDH, PIK3IP1, PLAT, PLEKHA7, PNPLA4, PODXL, PPP1R14C, PPP1R1A, PPP1R9A, PPP2R2C, PRDX2, PRR5L, PSG4, PSME1, PTGES, PTPRZ1, PTX3, RAB3C, RASSF5, RGL2, RHOU,
RIMS2, RNF182, RNF43, ROR2, RP1-283E3.4, RP11-1415C14.3, RP11-411B6.6, RP13-39P12.2, RPRM, RRAS, RTL8A, RTN2, RUBCNL, RUNX1T1, RXRG, S100A11, SATB1, SCN9A, SDK1, SEL1L3, SERGEF, SHLD2P3, SHROOM3, SIDT1, SLC1A4,
SLC25A29, SLC27A2, SLC30A3, SLC35F1, SLC44A5, SLC48A1, SLC8A1, SNCAIP, SNTB1, SORL1, SOX21, SPON1, SPSB4, SPTB, SPTBN4, ST6GALNAC4, STAT6, STING1, STUM, SULT1C4, SUSD4, SV2A, SYK, SYNGR1, TDRKH,
TFCP2L1, THEM6, TLE5, TM7SF2, TMEM141, TMEM170B, TMEM178B, TRIB3, TRIM9, TSPAN13, TSPAN18, TSPYL4, UCP2, VAMP8, WNT5B, ZDHHC22, ZFHX2, ZNF219, ZNF521, ZNF536, ZNF543, ZNF547, ZNF76, ZNF83, ZNF836

Study: GSE161155
